Gene list: Hexachloro-13-Butadiene-50 mg/kg in Corn Oil-Rat-Kidney-1d
Species: Rattus norvegicus
Database: Enrichr library DrugMatrix
Set type: genes differentially expressed in rat or human cells and tissues after a compound
Resource: https://ntp.niehs.nih.gov/drugmatrix/

Up-regulated or higher (309):
Aadat, Abcc4, Acaa2, Acads, Acox1, Acp5, Acta2, Adh1c, Auh, Ak4, Akr7a3, Aldh6a1, Ankrd13c, Anp32a, Ap2m1, Apcs, Apoe, Araf, Arhgap27, Arid2, Arl6, Arl6ip5, Atf3, Atp5f1a, Atp5f1c,
Atp5mc2, Atp5mf, Atp5pb, Atp5po, Atp6ap2, Atp6v0b, Atp6v1f, B3GNT1, Bach1, Bcap31, Bckdk, Bmi1, Bpnt1, Bri3, Btg2, Bzw1, C10h5orf15, C1qbp, Calb1, Calm2, Canx, Ccn2, Cct2, Cd74, Cdc50a,
Cebpd, Ces1c, Cfl1, Chdh, Chpt1, Clic4, Clta, Cltc, Cltrn, Cnn3, Cox5a, Cr1l, Creg1, Cryab, Cs, Cstb, Ctbp1, Ctsh, Ctsl, Cxcl12, Cyb5a, Cyb5b, Cyp4a8, Dazap1, Dcn,
Ddc, Depp1, Dhtkd1, Dnaja2, Dpp7, Dstn, Dusp5, Dusp7, Echdc2, Echs1, Eci3, Eef1g, Egf, Egr1, Eif2s2, Elp2, Emc3, Enpep, Ephx1, Ephx2, Ergic1, Etfb, Ewsr1, Ezr, F3,
Fah, Fam120a, Farsb, Fbp1, Fcgrt, Fh, Fibp, Fos, Fth1, G3bp2, Gabarap, Gadd45a, Gal, Gatad1, Gatm, Gchfr, Gclc, Gclm, Gdf15, Glyatl2, Gsr, Gsta2, Gstm1, Gsta3, Gstp1, Gstt1,
Gstt3, Hibadh, Hif1a, Hmgb1, Hnrnpk, Id2, Ier2, Ifrd1, Immt, Irak1, Irf2bpl, Irf7, Itgb1, Itm2c, Ivns1abp, Jun, Junb, Kcna2, Kdelr2, Klc1, Kmo, Krcc1, Lactb2, Lamp1, Lgals8,
Litaf, LOC103690178, LOC690109, Lrp2, Lypla1, Lypla2, Lyz2, Mapk6, Mdh2, Me1, Mettl3, Mgat3, Mgp, Mgst1, Mif, Mmp14, Mpst, Mrpl28, Mrps7, Mtmr6, Myh9, Ndel1, Ndfip1, Ndrg1, Ndufb11,
Ndufb7, Ndufs2, Ndufs6, Nek7, Nherf1, Ninj1, Nlrp6, Nme2, Nnt, Nop10, Nptn, Nqo1, Nr0b2, Nudc, Nudt4, Osgin1, Ovca2, Pabir1, Palm2akap2, Pcbp1, Pdk2, Perp, Pfdn2, Pgam1, Picalm,
Plekhb2, Plpbp, Pnrc1, Popdc2, Ppfibp1, Ppp1r1a, Ppp4r3a, Ppp6c, Prdx1, Prelid1, Prkar1a, Psmb4, Psmc1, Ptgr1, Pttg1ip, Rab11b, Rack1, Rad23b, Ran, Rdh16, Retreg1, Rfk, RGD1561181, RGD1564906, Rgs2,
Rhoa, Rida, Rpl10, Rpl29, Rpl32, Rpl35a, Rpl6, Rps10, Rps17, Rps3a, Rps5, Rps7-ps20, Rps8, Rpsa, RT1-Da, Rtl8a, Sdc2, Sdcbp, Sephs1, Septin2, Sfrp2, Sgta, Sik1, Slc22a12, Slc22a18,
Slc22a5, Slc25a25, Slc25a3, Slc30a9, Slc38a2, Slc38a3, Slc3a2, Slc6a8, Slc7a7, Smndc1, Snrpel1, Snx6, Sod1, Sod2, Sorbs1, Sostdc1, Spp1, Srxn1, Stard7, Stx7, Sub1, Tfrc, Tgoln2, Thada, Tmbim6,
Tmed10, Tmed2, Tmed9, Tmem252, Tmem50a, Tob2, Tomm20, Tpt1, Tsc22d1, Tsc22d3, Tsku, Tuba1b, Txndc12, Txnip, Ugp2, UGT1A6, Ugt2b7, Umod, Upb1, Uqcrc2, Uqcrh, Usf2, Usp14, Vmp1, Wdr12,
Wsb2, Xylb, Ybx3, Ywhae, Zfp36, Zfp36l1, Zfp36l2, Zfp638

Down-regulated or lower (291):
Samm50 Mrps16 Dab2ip G6pc1 Pck1 Hacl1 Cxxc5 Eif5 Tmem14c Atrnl1 LOC685548 Puf60 Fuom Atp2b1 Tff3 Niban2 Selenop Vdac2 Rps11 Naxd Gpn1 Hao2 Tardbp Coprs Mcee
Plat Sptbn1 Aifm1 Krt7 Ubqln1 Galnt11 Dexi Nap1l4 Tns1 Atp6v1a Scoc Thnsl2 Mrps25 Adora3 Fmo1 Glul Mtarc2 Igfbp5 Cyp2c11 Mrps9 Pdia3 Nubp1 Mccc1 Clic2 Abhd14b
Plec Lrpap1 Ptprj Nfib Slc19a1 Tram1 Med1 Mrpl30 Adss2 Eif4e Prph Cyp2e1 Grpel1 Wls Decr1 Slc22a2 Psmb3 Nat8f3 Arl1 Cotl1 Cmbl Acadvl Ndufb8 Vps29 Haao
Rhot1 Txn1 Tbca Plpp3 Scnm1 Papss1 Maf1 Btf3 Sat2 Fam98b Khk Hmgn1 Akr1a1 Kifc1 Acss2 Nit1 Nudt18 Hbs1l Anpep Map3k12 Pole4 Atp6v1c1 Ipo7 Lhpp Pitpnb
Scrn2 Sert1 Ubl4a Cycs Pitrm1 Ldhd Tmem176a Hspa8 Psma4 Sdhd Nrep Atp5f1d Acadl Lias Dus1l Crtap Rab3ip Mrps23 Psmb7 Sf3b2 Tln1 Tarbp2 Calm3 Bckdhb Entpd4
Cisd1 Hspe1 RGD1563521 Comt Sms Sar1b Cox7a2l Ints14 Fn3k Furin Washc3 C13h1orf115 Sparc Cpd Atp5mc1 Mecom Tmem134 Dram2 Trap1 Spats2 Coa5 Rnf5 Tmpo Anxa1 Slc3a1
Lage3 Epcam Gucy1b2 Msrb1 Calml4 Tmlhe Tubb4b Phb2 Acy1 Dcxr Rpl12 Mrps5 Mrpl52 Mrps33 Bsg Bkgd Cndp1 Nr2f2 Glb1 Kgd4 Csde1 Alcam Adi1 Churc1 Glod5
Gc Mrps24 Scp2 Fam91a1 Prodh2 Manba Fahd2a Rps19 Agxt2 Tmem141 Mrpl15 Ldhal1 LOC686139 Isyna1 Copb2 Ciapin1 Dnpep Nptxr Slc6a18 Dalrd3 Ndufa5 Chd1l Rbpms2 Mcrip2 Fat1
Clk4 Snw1 Dlc1 Sdhb Ccnl1 Acsm2 Cx3cl1 Pbld1 Cavin3 Rufy3 Cdc42 Pyroxd2 Ttc1 Pecr Psph Cox7b C18h18orf32 Pkig Col4a5 Mrpl14 Rarres2 Wfdc2 Hikeshi Marchf6 Bnip3l
Trim35 Rpl39 Fbxo9 Trir Pfdn5 Fmc1 Vps25 St3gal6 Hspa5 Nit2 Bola1 Higd2a Mpc1 Lrp6 Tmem256 Cops9 Acadm Iah1 Mrpl16 Dst Nid2 Hmga2 Mbd3 Psat1 Atp1b1
Trrap Cbs Slc35b3 Rufy1 Cox14 Sox18 Fxyd2 Trappc1 Pth2r Mrfap1 Tspan3 Rpl23 Gng13 Slc7a12 Pnp Ndufb5 Mpnd Atp5mc3 Hnrnpm Tprg1l Dusp11 Uxt Fbln5 Ddx6 Cope
Zeb1 Sft2d1 Rps6 Spp2 Plpp2 Pccb Gnb1 C5h1orf210 Banf1 Tagln2 Psmd4 Grhpr Ndufs7 Tmem80 Rab29 Pah
